Set: CDK4 HETEROZYGOTIC KNOCKOUTCDK4MOUSE GSE614 SAMPLE 1361
Species: Mus musculus
Database: KEA3, kinase perturbations GEO library
Content: genes that change after a single kinase is perturbed (GEO study)

Genes (235):
Rplp0 Ccne1 Rps6 Ssr2 Snrpd2 Ddx18 Pfkp Prdx1 Tuba1b Rpl23a Trap1a Mrfap1 Eif3g Trim25 Polr2e Rps10 H3c2 Zic3 Selenoh Psmb6 Fkbp4 Kpna2 Tipin Wdr43 Tcstv1a
Srsf2 Tcstv2c Csrp2 Nhp2 Rplp1 Dppa2 Gm15772 Aass Psmd7 Ubb Zfp42 Cct4 Srm Rps5 Twf2 Upp1 Dnaaf10 Cand1 Ccnd3 Wdr74 Thumpd1 Atox1 Rpl18 Eno1b Xbp1
Rps4l Ppp2r5a Fbl Ftl1-ps2 Phlda2 Actl6a Pno1 Sap30 Polr1h Fam98a Rpl13 Chchd10 Rps7 Hspe1 Psmd5 Psma4 Fth1 Psmg1 Acp6 Pla2g1b Hmces Rpl39l Atp5if1 Ppdpf Rpl7a
Cct7 Erv4 Cct3 Rps3 Nop10 Rpl3 Gpn1 Tuba3a Tmem97 Mrps24 Utp4 Rack1 Emc8 Emg1 GM11237 Cdc5l Imp3 1810009A15Rik Hint1 Eif2s1 Mat2a Pgk1 Rpl28 Phc1 Ruvbl2
Samm50 Dnajc7 Kif5b Utf1 Fgf4 Mrpl52 H2az1 Hspa8 Sox2 Prmt1 Rpl21 Cdk4 Cox7b Tomm5 Tuba3b Clns1a Slc7a3 G3bp2 Dppa4 Pnp Mkrn1 Sfr1 Rbm8a Jarid2 Eef1d
Gm11353 Eif1ad4 Rpl8 Psma2 Pfdn6 Hprt1 Rpsa-ps10 Pkm Eif3k Ndufb5 Pdk1 Hmox1 Rpl34 Smndc1 Polr2g Snrnp40 Spp1 Rrp9 Fbxo15 Rps16-ps2 Pou5f1 Tex19.1 Erh Uqcrq Rpl37
Rps3a1 Hnrnpdl Ran Bzw2 Cox7c Aldoa Rpl36 Bsg Cwc22 Rps23 Rpl6 Impdh2 AF067061 Ube2s Elob Ssbp1 Prdx6b Pcna Ndufa11 Gm2889 Tubb3 Epop Mrps18b Cks2 Polr2f
Cdk2ap1 Rpl41 Hk1 Stip1 Lsm7 Dppa5a U2af1 Mrpl51 Gm3724 Gm10221 Manf Ppan Tpi1 Pdcd5 Nucleolin Socs2 Slc29a1 Gnl3 Cyc1 Fmr1nb Dctpp1 Hsp90aa1 Mrpl12 Rpl27a-ps4 Psmb3
Ptma Clpp Rpa1 Eif4a3 Nr0b1 Pdhb Park7 Pgam1 Ldha Adh5 Senp3 Tkt Hat1 Mrpl18 Trim28 Uba2 Tcstv3 Lsm3 Rps19 Gpx4 Hsph1 Nelfa Zfp982 Ppia Uqcr11
Timm23 Gstp1 Anapc5 Hells Lgals3 Fen1 Mrpl39 Ndufc1 Snu13 Hspa5
